Set: BRD-A19500257_geldanamycin_HT29_24_h_0.37_um
Species: Homo sapiens
Database: Harmonizome dataset LINCS L1000 CMAP Signatures of Differentially Expressed Genes for Small Molecules
Set type: small molecule perturbation
Association: gene-small molecule associations by differential expression of gene following small molecule perturbation
Measurement: gene expression by L1000 assay

Increased expression (41):
TSPAN13, CAP2, PROS1, FOXO4, PLEKHB1, H1-2, BAG3, PERP, 1060P11.3, QPRT, RASGRP1, HSPB1, TPPP3, SOX4, TXNIP, PSMB8, TGFBI, COLEC12, TOX3, FCER1A, MYO6, N4BP2L1, CSTA, BTN3A2, SELENBP1,
UCP2, FCGBP, CHI3L1, AFF1, ERBB3, WFDC2, ERBB2, SPON2, GSDMB, AQP3, NRIP1, CRISP3, HLA-DQB1, PPM1H, HADHA, SGK1

Decreased expression (37):
AK4, AKAP12, ASCL1, CADM1, CDH11, CDKN2A, CEP15, CRK, CTNNAL1, CXCL12, DUSP5, ELK3, EMP1, FKBP14, GINS2, IGFBP4, KLF6, KRT7, NTRK2, NXT1, OAT, PCNA, PDGFRA, PHLDA1, POSTN,
PTGIS, RAD23B, RHOB, SGCB, SLC5A6, SNAI2, STK10, THBS2, TXNDC9, TYMS, UBE2C, UPP1
